Organism: Homo sapiens
Source: Enrichr library LINCS L1000 Chem Pert
Set type: genes differentially expressed after treatment with a drug or compound
Resource: https://clue.io/

Up-regulated or higher (95):
- AAMDC (adipogenesis associated Mth938 domain containing)
- ABCC4 (ATP binding cassette subfamily C member 4 (PEL blood group))
- ADD3 (adducin 3)
- ADGRE1 (adhesion G protein-coupled receptor E1)
- ALG8 (ALG8 alpha-1,3-glucosyltransferase)
- AQP1 (aquaporin 1 (Colton blood group))
- ASAH1 (N-acylsphingosine amidohydrolase 1)
- ASPN (asporin)
- BAG2 (BAG cochaperone 2)
- C1QTNF3 (C1q and TNF related 3)
- C1R (complement C1r)
- C1S (complement C1s)
- CDH6 (cadherin 6)
- CDKN1C (cyclin dependent kinase inhibitor 1C)
- CFI (complement factor I)
- CHI3L1 (chitinase 3 like 1)
- CLNS1A (chloride nucleotide-sensitive channel 1A)
- COL1A1 (collagen type I alpha 1 chain)
- COL3A1 (collagen type III alpha 1 chain)
- CPD (carboxypeptidase D)
- CRISP3 (cysteine rich secretory protein 3)
- CXCL10 (C-X-C motif chemokine ligand 10)
- CYP2E1 (cytochrome P450 family 2 subfamily E member 1)
- EGR1 (early growth response 1)
- EIF4G3 (eukaryotic translation initiation factor 4 gamma 3)
- ENPEP (glutamyl aminopeptidase)
- ENPP2 (ectonucleotide pyrophosphatase/phosphodiesterase 2)
- ETS1 (ETS proto-oncogene 1, transcription factor)
- FASTKD5 (FASTK mitochondrial RNA regulator 5)
- FCGR1BP (Fc gamma receptor Ib, pseudogene)
- FOLR1 (folate receptor alpha)
- FOS (Fos proto-oncogene, AP-1 transcription factor subunit)
- FRZB (frizzled related protein)
- G0S2 (G0/G1 switch 2)
- GPX3 (glutathione peroxidase 3)
- GRIA2 (glutamate ionotropic receptor AMPA type subunit 2)
- GUCY1B1 (guanylate cyclase 1 soluble subunit beta 1)
- HCAR3 (hydroxycarboxylic acid receptor 3)
- HLA-DQA1 (major histocompatibility complex, class II, DQ alpha 1)
- HSD11B1 (hydroxysteroid 11-beta dehydrogenase 1)
- HSPB8 (heat shock protein family B (small) member 8)
- ID4 (inhibitor of DNA binding 4)
- IFITM1 (interferon induced transmembrane protein 1)
- IL1R1 (interleukin 1 receptor type 1)
- KCNJ15 (potassium inwardly rectifying channel subfamily J member 15)
- LEPROT (leptin receptor overlapping transcript)
- LMCD1 (LIM and cysteine rich domains 1)
- MAMLD1 (mastermind like domain containing 1)
- MAPKAPK3 (MAPK activated protein kinase 3)
- MCUR1 (mitochondrial calcium uniporter regulator 1)
- MMP19 (matrix metallopeptidase 19)
- MSX1 (msh homeobox 1)
- MXI1 (MAX interactor 1, dimerization protein)
- NEBL (nebulette)
- NTS (neurotensin)
- PAK1 (p21 (RAC1) activated kinase 1)
- PCCA (propionyl-CoA carboxylase subunit alpha)
- PCOLCE2 (procollagen C-endopeptidase enhancer 2)
- PDK4 (pyruvate dehydrogenase kinase 4)
- PIM1 (Pim-1 proto-oncogene, serine/threonine kinase)
- PLPP1 (phospholipid phosphatase 1)
- PLS3 (plastin 3)
- POSTN (periostin)
- PPBP (pro-platelet basic protein)
- PTGS1 (prostaglandin-endoperoxide synthase 1)
- RNF13 (ring finger protein 13)
- ROBO1 (roundabout guidance receptor 1)
- RPL31 (ribosomal protein L31)
- RUFY3 (RUN and FYVE domain containing 3)
- SCARB2 (scavenger receptor class B member 2)
- SCD5 (stearoyl-CoA desaturase 5)
- SERPINA1 (serpin family A member 1)
- SERPING1 (serpin family G member 1)
- SLC17A3 (solute carrier family 17 member 3)
- SLCO1B3 (solute carrier organic anion transporter family member 1B3)
- SPARCL1 (SPARC like 1)
- SPINT2 (serine peptidase inhibitor, Kunitz type 2)
- SRPRA (SRP receptor subunit alpha)
- STC1 (stanniocalcin 1)
- STK38L (serine/threonine kinase 38 like)
- THY1 (Thy-1 cell surface antigen)
- TMEM147 (transmembrane protein 147)
- TMEM176B (transmembrane protein 176B)
- TMEM258 (transmembrane protein 258)
- TNC (tenascin C)
- TNFAIP6 (TNF alpha induced protein 6)
- TRBC1 (T cell receptor beta constant 1)
- TSPAN6 (tetraspanin 6)
- TUSC3 (tumor suppressor candidate 3)
- TXNL4B (thioredoxin like 4B)
- UCHL1 (ubiquitin C-terminal hydrolase L1)
- VDAC1 (voltage dependent anion channel 1)
- VLDLR (very low density lipoprotein receptor)
- XYLT1 (xylosyltransferase 1)
- ZSCAN18 (zinc finger and SCAN domain containing 18)

Down-regulated or lower (96):
ARHGAP29 ATMIN ATP1B1 BPHL BTG1 C6orf62 CA1 CCNB2 CCND2 CD164 CD40 CD74 CDC42 CLTC DDIT4 DDX3X EEF1D EFEMP1 EFR3A FCGBP G3BP1 GPSM2 H2AZ2 H2BC8 HEATR1
HLA-DPA1 HSP90AB1 HSPA8 IGFBP5 IGHD IGHM IGKV1-5 IGKV4-1 IGL IGLJ3 IGLV2-23 ITPKB IVNS1ABP JCHAIN JUP KCTD12 KLK11 KLK5 KRT14 LBR LDLR LYPD1 MACF1 MARCKS MGP
MREG MUC5B NCAM1 NES NFIB OPN3 OXA1L PACSIN3 PCNA PDE4B PIK3R1 PKM PNP POLE2 PPP3CA PSMG1 RAE1 RGS2 SART3 SCRN1 SERBP1 SLC38A2 SLC5A3 SNX7 SOX4
SRSF1 SST TCL1A TFAP2C TFF1 TGFBR3 THBS1 TMEM100 TNFRSF21 TOB1 TOP2A TUBB2A TXLNA USP1 VGLL4 VPS28 XBP1 XIST YTHDF1 ZFP36L1 ZIC1

Gene list: LJP009 HCC515 24H-CGP-60474-10
